Gene list: CXCR4 knockdown 96h PC3
Species: Homo sapiens
Database: Enrichr library L1000 Kinase and GPCR Perturbations
Set type: genes differentially expressed after knockdown, knockout, mutation or overexpression of the named gene
Resource: https://clue.io/

Up-regulated or higher (299):
ACKR2, ACOXL, ADAM3A, ADAMTS20, ADGRD2, ADGRV1, ADPRH, ADRA1A, AFF2, AGBL3, AGGF1, AIPL1, AKIRIN2-AS1, ANGEL2, ANKRD36BP2, AP4E1, ARK2N, ATF7IP2, ATP2B2, ATXN7L1, AVPR1A, B3GALT1, B3GALT5, B9D1, BCL2A1,
BCO1, BMI1, BPESC1, BPNT1, CACNA1C, CACNA1G, CATR1, CBLB, CBX8, CCDC144A, CCDC57, CCT8, CD63, CDC14A, CDK17, CDKN2D, CDY1, CELF3, CEP152, CEP41, CFAP43, CFAP68, CHRNB3, CHRNB4, CLCA3P,
CLEC4M, CNDP2, CNOT4, COL4A4, CPLX2, CRHR2, CRYBA1, CTAGE1, DCAF13, DENND2D, DIAPH2-AS1, DIAPH3, DKFZP434C153, DLGAP2, DMC1, DNAJC4, EEA1, ELOA2, EPB41L5, EVI5, EXOC6B, EXOSC1, F2RL3, FAM120C, FAM135A,
FBXO4, FCN2, FER1L4, FETUB, FLJ13224, FLJ20712, FOXJ3, G3BP1, GABARAPL3, GAD2, GALR1, GARNL3, GCKR, GCM2, GDF11, GFM1, GFRA3, GJA9, GJB3, GP5, GPR157, GPR4, GPR75, GPX5, GRIK1,
GRM5, GTPBP10, HCRT, HES2, HRH4, IFNA2, IFNA5, IFNA8, IFNW1, IGSF9B, IMP4, INVS, ITGB1, JAK3, KCNC4, KCNMB2, KCNV2, KDM5B, KDM6B, KIAA1654, KIF24, KLF17P1, KLHL7, KLRA1P, KNL1,
KRTAP4-7, KSR1, LATS1, LCOR, LHCGR, LINC02249, LOC100127886, LOC100130354, LOC100130741, LOC100505960, LOC400084, LOC51145, LOC79999, LPA, LPCAT4, MAGEB3, MAGIX, MAML3, MAN1A2, MAP2K5, MBD2, MBL1P, MC2R, MCF2L2, MEAK7,
MGC13053, MGC4859, MIA2, MIER2, MROH9, MRPS12, MYH15, MYO7B, NAA80, NAG18, NAT9, NCKIPSD, NCR2, NDUFAF5, NEU2, NEURL1, NGF, NOP14, NOSIP, NOX3, NPHP1, NR2E3, NR5A1, NSUN7, NUP188,
NUS1P3, NYX, OPRM1, OR10H2, OR11A1, OR1A2, OR1E1, OR2B2, OR2B6, OR2F2, OR2J2, OR2J3, OR2W1, OR3A3, OR7E87P, PARD6B, PAX4, PBOV1, PBRM1, PCDH11X, PCDHA2, PCDHB8, PCDHGA11, PCDHGB6, PCTP,
PDC, PDE6C, PDE6H, PDHA1, PGAM1, PICK1, PLAAT2, PLSCR2, PPARD, PPEF2, PPIA, PPP4R4, PRDM12, PREX2, PRKACA, PTH, PTPRJ, PVT1, QSER1, RAB9BP1, RAD21L1, RAD54B, RALGPS1, RAP2B, RAVER2,
RBM34, REM1, RFPL1, RNF17, RPL3, RPS2P45, RREB1, RTEL1, RUNX1, SAFB2, SCN11A, SERBP1, SERPINA3, SETD2, SIGLEC8, SIRT4, SLC25A31, SLC4A10, SLC4A5, SLC75A1, SLC7A10, SMIM2, SNAPC4, SNX13, SOS2,
SOX17, SPATA1, SPATA31F2P, SPO11, SPR, SRC, SRY, SSBP3, STK17A, SWAP70, SYCE1L, TAS2R13, TAS2R14, TAS2R16, TAS2R7, TEX12, TIGD6, TLL1, TMC7, TMEM94, TNKS, TPI1, TRAF2, TRMT44, TRPC5,
TTC22, TTLL5, USH2A, USP2, VENTXP1, VGF, VHL, WDR55, XCR1, ZBTB33, ZC2HC1C, ZIC4, ZNF157, ZNF197, ZNF214, ZNF234, ZNF343, ZNF440, ZNF471, ZNF674, ZNF780B, ZNF8, ZNF80, ZXDB

Down-regulated or lower (300):
RPS18, GIT2, GREB1L, PAGR1, CDON, SIN3B, NENF, ENTPD2, KIR2DL3, GTF3A, ANGPTL7, ESRRB, PGM5, AFF3, KMT2A, HAAO, RPS8, KIR2DS3, KRT38, CRTC1, ADAMTS13, DNAJB12, NAGLU, RPS27, BRF1,
GSTT4, ZNF688, NUP88, RPA2, EEF1B2, TEX41, IL36A, APBB1, MORC3, MAT2A, SLC8A2, PRKCQ, REG1CP, PRDM14, PYGM, DDX28, GAST, SLC9A3, TMEM222, ODF1, DENND4C, GNB1L, PRDM16, CACNB1, TNK2,
HUWE1, GPN1, LOC100294145, PRPH2, DNTTIP2, PCDHA5, RBL1, CATSPERG, CNGB3, LRRC20, AKAP5, SGCD, GPR21, DUSP13B, CST8, RAB4A, CHD9, MBOAT7, LOC729164, CTSL, RBPJL, TMEM97, NCS1, PSMD4, CEACAM3,
MOS, PMFBP1, NCR1, EEF1AKMT2, ARR3, PPP1R2C, LCMT2, POU3F3, MTHFR, GUCA1B, HOXD9, INSL6, ALX3, TTC38, CLN8, GPER1, PKD1, CDK10, HACD3, OCLM, NPAP1, RSPH6A, OPRL1, GRIN1, SCN4A,
INCENP, ACSBG2, XRCC1, ADRA1D, SIGLEC7, FGF22, COG2, DCLRE1B, SPTB, PRM2, HNF1A, TEX15, TEX13B, MAMLD1, ZNF710, RPA3, DOP1B, CTDSPL, IRS4, ST7L, HSPB1, RXRB, RPL23A, ARAF, EEF2,
GMNN, PCDHGA1, GABRB2, SCNN1G, PTCH2, PRRG3, DKFZP434A062, CDCA4, ACTL7B, MAGEL2, CAPN15, CASR, SUV39H1, GPATCH4, XKR8, SPAST, BDKRB1, OLA1, AQP7, HFE, CRYBB2, GEMIN4, RAD54L, RBM12B-AS1, FGF6,
HS3ST3B1, CZIB, RPL41, CBR3, CEBPE, HCG9, RAD51, MYEF2, RSL1D1, DTNB, SSTR1, GGTLC2, ZNF460, MAGEC2, KIR2DS1, CRY2, RPS10, ANXA7, GPR50, SLC41A3, LOC100093698, TPT1, ZNF667, CACNG2, IRGC,
SCN1B, GNRH2, ADAM30, KCNC1, SMPD2, EPB41, SLC39A2, DRD4, ESPN, ABCC8, OR1F1, SESN1, PAK1, PRM1, CSHL1, JPT2, MLN, PDE11A, FAM215A, KCNQ4, PGLYRP1, HIVEP3, CALY, EEF1D, TBXA2R,
CRYGC, TPT1P8, ATF7, RPS3A, TMEM185B, GFUS, REEP5, PAX1, GFRA2, SYNGR4, STAG3L4, CLCC1, SBF1, XCL1, RPS3, APOBEC2, PHKA1, PTGFR, CA14, RPL32, NCAPH2, FASLG, ZBTB32, MAP3K10, DBR1,
SVIL, PRKN, TCP10L3, IGF2R, MCM3, RMND5B, PCNX2, RPL3L, DNAJA4, FN3K, C1orf21, SH2D3C, VSX1, OR10C1, CELP, MTHFD2, ZBTB24, STUB1, CYP2A7P1, SNCB, RFX2, SYPL1, AZGP1P1, EMP3, DGCR5,
GJD2, TUB, ZWINT, MED9, AMELY, TYMS, CCT8L2, TTC4, TRO, BFSP1, ADM2, EXO5, TSPAN4, FTL, GATB, TMEM109, UCP3, KRT76, ZNRF4, KCNAB3, IL16, TIMELESS, POLR2D, BRSK2, PHF2,
PHKB, ST8SIA2, SPART, LRIT1, POLE, SOCS7, TREML2, NOP16, GSG1, USP10, PEX3, HLA-F-AS1, POMP, CHAF1B, RPL19, ZNF208, ZNF79, NRF1, SGCA, SLC49A3, PPFIA2, DNM1, LOC100131298, THNSL2, TSSK2
